Organism: Mus musculus
Source: Enrichr library RNAseq Automatic GEO Signatures Mouse
Set type: genes differentially expressed between conditions of a GEO RNA-seq study

Up-regulated or higher (250):
Hmgcs1, Dio2, Ndufa7, Fam171b, Chchd3, Sdcbp, Ahnak, Anxa4, Cct4, Magt1, Fabp5, Eps8, Tac1, Dynll1, Mmd2, Bcas1, Mmp14, Rbp1, Plin3, Taf1b, Igbp1, Acot1, Ippk, Gm4724, Cyp51,
Stxbp3, Gfap, Itih5, Id3, Glipr2, Ugt8a, Zan, Aph1b, Fabp7, Olfml1, Mc4r, Fbxo44, Gm45062, Adat2, Prkn, Emp2, Romo1, Grin2b, Vhl, Mrps9, Tmem114, Scd1, Ppp1r3c, Echs1, Trpc6,
Slc13a4, Nr3c2, Rpl27-ps3, Rpl37, Rab27b, Nol11, Gm6206, Ptprz1, Cd38, Rab40b, Zfp119b, Uqcc2, Olfml2b, Appl2, Apcdd1, S100a16, Rab39b, Dynlt1b, Hapln1, Fam107b, Rps19, H4c6, Mrps12, Fam174b, H3c11,
Maml2, Srp54a, Tlr3, Cox7a2, Tmtc2, Epb41l2, Apod, Zbtb37, Abhd3, Itpr1, Lurap1l, Zbtb20, Golga7, Il6st, Ppp1ccb, Elovl5, Pon2, Atp5f1e, Rpa3, GM28048, Pepd, Ypel5, Abcd2, Alg14, Grm3,
Idi1-ps1, Nme2, Sinhcaf, Bmpr1a, Ca2, Slc1a3, Arsj, Atraid, Kif5b, Gja1, Ndnf, Creb5, Rps14, Mbnl1, GM20388, Cnmd, Immp1l, Rpl9-ps7, Zfp654, Trak2, Dgkz, Sfxn5, Mgll, Lix1, 1110065P20Rik,
Ugp2, Mlc1, Psma3, Cyp7b1, Coxfa4, Tdg, Sdhaf4, H4c4, Col3a1, Pkp2, Rpl10, GM21967, Rab31, Nox4, Jam2, Ccdc34, Brwd3, Lonrf3, Acp1, Rpl38, Ptgds, Fgfrl1, Hopx, Ddah1, Gm20695,
Hsd11b1, Ncan, Uqcr11, Slc7a11, Ccdc90b, Nbeal1, Msmo1, Angpt1, Crot, Tnfaip8l2, Apool, Sash1, Magi1, Egfr, Slc35a3, Fat1, Igf2, C730034F03Rik, Psma2, Tmed1, Lrp4, Pet100, Ephx2, Polr3h, Tmem242,
Pla2g4b, S100a10, Arhgap5, Gm43498, Gm14569, 3110070M22Rik, Eepd1, Btg3, Lgr4, Gm28036, Colec12, Zfp449, Tgfbi, Tmem47, Nectin3, Mpc2, Pam16, Scd2, Phldb2, Tnpo1, Igfbp2, Grhl1, Tcn2, Myoc, Slc4a2,
Il13ra1, Slco1c1, Tst, Serpind1, Aen, Tnc, Ica1, Zfp715, Slc7a2, Tmsb4x, Strap, Cep20, H2bc4, Atp5mj, Dguok, Vcl, Ctsh, Coch, Ccl21f, Zcchc24, Mmd, AC244694.1, Ednrb, Skp1, Cox8a,
H4c18, Tubb2b, Iftap, Rpl35a, Cmtm5, Esco1, Ptn, Pttg1ip, Thap12, Gm2956, Gpm6b, Commd7, Vps26a, Rps27a, Rps21, Fads1, H4c16, Ndufb9, Aqp4, Gm9843, Prex2, Swap70, Letmd1, Slc25a18, Setmar

Down-regulated or lower (250):
6430548M08Rik, Abr, AC132444.6, Acbd4, Adgra1, Adnp, Agap3, Ahcyl1, Ahdc1, Ankrd34a, Hap1, Arhgap23, Arhgap33, Arsa, Asap1, Atat1, Atp1a3, Atp2b4, Bag6, BC037034, BC048403, Bptf, C4b, Camk2d, Camta2,
Castor2, Cbfa2t3, Cbx4, Ccdc92, Ccn2, Cdr1, Cemip, Cep170b, Chrna4, Chst1, Cic, Clint1, Clip3, Cntnap1, Cobl, Coro7, Cpsf1, Crocc, Crtc1, Ctif, Cyfip2, Dctn1, Dedd, Cit, Dhdh,
Disp2, Dlg3, Dlg4, Dlx6, Dnase1l2, Dnm1, Dok5, Dpysl5, Dsc3, Dynll2, Dzank1, Efnb1, Efr3b, Eftud2, Eif4a-ps4, Eif4g3, Elac1, Elapor1, Elfn1, Entrep2, Hlf, Erich3, Etl4, Evpl, Fcgr2b,
Foxg1, Fxr2, Gemin4, Gm10163, Gm12895, Gm12896, Gm13835, GM15662, Gm28539, Gm4202, Gm45234, Gm5537, Gm5641, Gm5815, Gnaz, Golga2, Gpr88, Gripap1, Grm2, Grm8, Gse1, Gtf3c2, Gtpbp1, Hdac1, Hdac1-ps,
Hk1, Hmgb3, Hnrnpa1, Hnrnpa2b1, Hnrnpab, Hrh3, Hspa8, Ids, Il1r1, Ina, Inpp4a, Iqsec1, Jup, Kcnab1, Kcnc4, Kcnf1, Kcnj9, Kdm6b, Kirrel3, Kmt2b, Kndc1, Lars2, Lingo1, Map1a, Map3k9,
Map7d1, Map7d2, Mast1, Mast2, Mef2d, Megf8, Mfge8, Mmachc, Mpp2, Mreg, Mroh1, Mrpl12, Nanp, Nectin1, Nefm, Nisch, Nlgn2, Noc2l, Npcd, Npsr1, Nr4a2, Nrxn2, Nuak1, Nucleolin, Nup160,
Nxph3, P4ha2, Pam16l, Panx2, Pcdhga3, Pdk2, Pdzd2, Per1, Pirt, Plcxd1, Plekha6, Plekhg5, Plin4, Ppargc1b, Prag1, Prepl, Prickle1, Prrc2a, Prrc2c, Prrt1, Prrt2, Ptms, Ptp4a3, R3hdm2, Rab11b,
Rcan2, Recql5, Rgs6, Rassf4, Ripor1, Rnf44, RP23-402O17.1, Rprm, Rps16, Rps16-ps2, Rps4l, Rps6ka2, Rusc1, Rxfp1, Safb, Safb2, Sall3, Satb1, Scamp3, Scrt1, Sez6l2, Sgsm1, Sh2b1, Sh2d3c, Shank1,
Shmt2, Slc17a6, Slc7a8, Slc8a3, Slit1, Sncb, Sparc, Spint2, Spred3, Sptbn4, Srcap, Srcin1, Srrm1, Srsf4, St3gal1, Stac2, Stmn2, Stx1b, Stxbp1, Syn1, Synpo, Szt2, Tacr3, Tbc1d30, Tbc1d8,
Tbr1, Tiam1, Tmem176a, Tmem201, Tmem254, Tnrc18, Trim66, Tshz2, Tshz3, Tspyl2, Ttll3, Tubb4a, Txn2, Ube2ql1, Vamp2, Vgf, Vwc2l, Wbp2, Whrn, Wnk2, Ywhag, Zc3h13, Zer1, Zmiz1, Zmiz2

Gene list: Analyasis Young Hdac1 Cko GSE147407 1
Study: GSE147407
